# CPC018 A375 6H-parthenolide-10.0

Organism: Homo sapiens
Source: Enrichr library LINCS L1000 Chem Pert
Set type: genes differentially expressed after treatment with a drug or compound
Resource: https://clue.io/

Up-regulated or higher (95):
- AASS (aminoadipate-semialdehyde synthase)
- ABR (ABR activator of RhoGEF and GTPase)
- ADAMTS8 (ADAM metallopeptidase with thrombospondin type 1 motif 8)
- AKAP8L (A-kinase anchoring protein 8 like)
- AKAP9 (A-kinase anchoring protein 9)
- ANGEL2 (angel homolog 2)
- AOX1 (aldehyde oxidase 1)
- APOE (apolipoprotein E)
- AQP1 (aquaporin 1 (Colton blood group))
- BAP1 (BRCA1 associated deubiquitinase 1)
- BCLAF1 (BCL2 associated transcription factor 1)
- BEX4 (brain expressed X-linked 4)
- BSPRY (B-box and SPRY domain containing)
- C11orf71 (chromosome 11 open reading frame 71)
- C5 (complement C5)
- CAP2 (cyclase associated actin cytoskeleton regulatory protein 2)
- CASP1 (caspase 1)
- CBLL1 (Cbl proto-oncogene like 1)
- CCDC59 (coiled-coil domain containing 59)
- CCKBR (cholecystokinin B receptor)
- CCL25 (C-C motif chemokine ligand 25)
- CCND1 (cyclin D1)
- CCR9 (C-C motif chemokine receptor 9)
- CD44 (CD44 molecule (IN blood group))
- CDC14A (cell division cycle 14A)
- CDC45 (cell division cycle 45)
- CHD5 (chromodomain helicase DNA binding protein 5)
- CHD8 (chromodomain helicase DNA binding protein 8)
- CLEC16A (C-type lectin domain containing 16A)
- CNOT3 (CCR4-NOT transcription complex subunit 3)
- CNOT8 (CCR4-NOT transcription complex subunit 8)
- DDR1 (discoidin domain receptor tyrosine kinase 1)
- DICER1 (dicer 1, ribonuclease III)
- DSG2 (desmoglein 2)
- EDEM3 (ER degradation enhancing alpha-mannosidase like protein 3)
- EOLA1 (endothelium and lymphocyte associated ASCH domain 1)
- ERG (ETS transcription factor ERG)
- ETV2 (ETS variant transcription factor 2)
- EZH2 (enhancer of zeste 2 polycomb repressive complex 2 subunit)
- FBXO9 (F-box protein 9)
- FOXC2 (forkhead box C2)
- GBE1 (1,4-alpha-glucan branching enzyme 1)
- GLO1 (glyoxalase I)
- HAX1 (HCLS1 associated protein X-1)
- HBB (hemoglobin subunit beta)
- HEMK1 (HemK methyltransferase 1, mitochondrial release factors N(5)-glutamine)
- HNF4G (hepatocyte nuclear factor 4 gamma)
- HNRNPA3 (heterogeneous nuclear ribonucleoprotein A3)
- HOMER2 (homer scaffold protein 2)
- HSP90B1 (heat shock protein 90 beta family member 1)
- HSPG2 (heparan sulfate proteoglycan 2)
- HSPH1 (heat shock protein family H (Hsp110) member 1)
- IGHM (immunoglobulin heavy constant mu)
- INVS (inversin)
- JPT2 (Jupiter microtubule associated homolog 2)
- KIAA0319 (KIAA0319)
- KIF15 (kinesin family member 15)
- KLHL21 (kelch like family member 21)
- LAMB4 (laminin subunit beta 4)
- LAP3 (leucine aminopeptidase 3)
- LRPAP1 (LDL receptor related protein associated protein 1)
- MELK (maternal embryonic leucine zipper kinase)
- MPIG6B (megakaryocyte and platelet inhibitory receptor G6b)
- NABP1 (nucleic acid binding protein 1)
- NOTCH1 (notch receptor 1)
- NR0B2 (nuclear receptor subfamily 0 group B member 2)
- NR4A3 (nuclear receptor subfamily 4 group A member 3)
- NREP (neuronal regeneration related protein)
- NRP1 (neuropilin 1)
- OPRM1 (opioid receptor mu 1)
- OR10H2 (olfactory receptor family 10 subfamily H member 2)
- PAGR1 (PAXIP1 associated glutamate rich protein 1)
- PGR (progesterone receptor)
- PHGDH (phosphoglycerate dehydrogenase)
- PKP3 (plakophilin 3)
- POLD4 (DNA polymerase delta 4, accessory subunit)
- POLE2 (DNA polymerase epsilon 2, accessory subunit)
- PPP1CC (protein phosphatase 1 catalytic subunit gamma)
- PRCP (prolylcarboxypeptidase)
- PTK2B (protein tyrosine kinase 2 beta)
- REEP5 (receptor accessory protein 5)
- RENBP (renin binding protein)
- RNF34 (ring finger protein 34)
- RREB1 (ras responsive element binding protein 1)
- SLC26A1 (solute carrier family 26 member 1)
- SMNDC1 (survival motor neuron domain containing 1)
- SUV39H1 (SUV39H1 histone lysine methyltransferase)
- SYNGR3 (synaptogyrin 3)
- TCF20 (transcription factor 20)
- TLCD3A (TLC domain containing 3A)
- TMT1A (thiol methyltransferase 1A)
- UTP14A (UTP14A small subunit processome component)
- VWA7 (von Willebrand factor A domain containing 7)
- WASHC3 (WASH complex subunit 3)
- ZNF586 (zinc finger protein 586)

Down-regulated or lower (67):
- ACSBG1 (acyl-CoA synthetase bubblegum family member 1)
- ADD3 (adducin 3)
- ADH5 (alcohol dehydrogenase 5 (class III), chi polypeptide)
- AGK (acylglycerol kinase)
- AJAP1 (adherens junctions associated protein 1)
- ALOX5AP (arachidonate 5-lipoxygenase activating protein)
- AMACR (alpha-methylacyl-CoA racemase)
- ANAPC5 (anaphase promoting complex subunit 5)
- APOC4 (apolipoprotein C4)
- APPBP2 (amyloid beta precursor protein binding protein 2)
- AQP1 (aquaporin 1 (Colton blood group))
- ASAP3 (ArfGAP with SH3 domain, ankyrin repeat and PH domain 3)
- ASB1 (ankyrin repeat and SOCS box containing 1)
- ASGR2 (asialoglycoprotein receptor 2)
- BAHCC1 (BAH domain and coiled-coil containing 1)
- BCLAF1 (BCL2 associated transcription factor 1)
- BHLHE40 (basic helix-loop-helix family member e40)
- BNIP3L (BCL2 interacting protein 3 like)
- CACNA2D1 (calcium voltage-gated channel auxiliary subunit alpha2delta 1)
- CALR (calreticulin)
- CANX (calnexin)
- CAPRIN2 (caprin family member 2)
- CARMIL1 (capping protein regulator and myosin 1 linker 1)
- CCL18 (C-C motif chemokine ligand 18)
- CCL5 (C-C motif chemokine ligand 5)
- CD27 (CD27 molecule)
- CD86 (CD86 molecule)
- CDC14B (cell division cycle 14B)
- CDKN2D (cyclin dependent kinase inhibitor 2D)
- CLCA2 (chloride channel accessory 2)
- CLDN7 (claudin 7)
- CNOT4 (CCR4-NOT transcription complex subunit 4)
- COPB2 (coat protein complex I subunit beta 2)
- CPNE6 (copine 6)
- DAXX (death domain associated protein)
- DDX3X (DEAD-box helicase 3 X-linked)
- DEGS1 (delta 4-desaturase, sphingolipid 1)
- DLEC1 (DLEC1 cilia and flagella associated protein)
- DLK2 (delta like non-canonical Notch ligand 2)
- DNPH1 (2'-deoxynucleoside 5'-phosphate N-hydrolase 1)
- DPY19L2P2 (DPY19L2 pseudogene 2)
- EGFR (epidermal growth factor receptor)
- EHMT1 (euchromatic histone lysine methyltransferase 1)
- ENPP1 (ectonucleotide pyrophosphatase/phosphodiesterase 1)
- FRMPD4 (FERM and PDZ domain containing 4)
- FXYD6 (FXYD domain containing ion transport regulator 6)
- GABRR2 (gamma-aminobutyric acid type A receptor subunit rho2)
- HFE (homeostatic iron regulator)
- HLA-DMA (major histocompatibility complex, class II, DM alpha)
- HS3ST1 (heparan sulfate-glucosamine 3-sulfotransferase 1)
- KIAA0509
- LINC01565 (long independently transcribed non-coding RNA 1565)
- LPGAT1 (lysophosphatidylglycerol acyltransferase 1)
- MAPKAPK2 (MAPK activated protein kinase 2)
- NPRL2 (NPR2 like, GATOR1 complex subunit)
- NUS1P3 (NUS1 pseudogene 3)
- OXCT1 (3-oxoacid CoA-transferase 1)
- POP4 (POP4 ribonuclease P/MRP subunit)
- PRL (prolactin)
- RECK (reversion inducing cysteine rich protein with kazal motifs)
- RUVBL1 (RuvB like AAA ATPase 1)
- RXYLT1 (ribitol xylosyltransferase 1)
- SESN1 (sestrin 1)
- SKIC2 (SKI2 subunit of superkiller complex)
- SKP1 (S-phase kinase associated protein 1)
- STAT5B (signal transducer and activator of transcription 5B)
- TLE6 (TLE family member 6, subcortical maternal complex member)
